Set: LJP006 HCC515 24H-gefitinib-10
Species: Homo sapiens
Database: Enrichr library LINCS L1000 Chem Pert
Set type: genes differentially expressed after treatment with a drug or compound
Resource: https://clue.io/

Up-regulated or higher (94):
ACTA2, ACTG2, ADCY9, AGTR1, ALDH1A1, ALDH2, AMACR, ANXA4, AQP1, ASCL1, ASNS, ATP9A, C1QB, C1S, CA12, CAPG, CAPN1, CD14, CD163, CEACAM5, CFB, CFD, CYP51A1, DAB2, DDAH2,
DPP4, EFHD1, EPHX1, FCER1G, FCGBP, FDFT1, GLUL, GPNMB, GRN, H2AC6, H2BC5, HBB, HERPUD1, HLA-DRA, HMGCS1, HMOX1, IFI6, IGKC, IGKV1-5, INSIG1, IRF7, IRF9, KAT6B, LAMP2, LCN2,
LTBP3, LYZ, MAGED2, MSMB, MSMO1, MTSS1, MUC1, MYLK, NEBL, NEU1, NPIPA1, NPIPB3, NUPR1, PCK2, PDCD4, PDGFD, POLR1D, RETREG1, RNASE1, RPS4Y1, SC5D, SCD, SCNN1A, SEL1L3, SLC15A2,
SLC38A1, SNX11, SPINT2, SPON2, SQLE, SULT1A1, SYBU, TCTA, TM7SF2, TOX3, TPP1, TRIM22, TSC22D3, TTC39A, TXNIP, TYROBP, UGDH, VAT1, ZNF91

Down-regulated or lower (87):
- ABHD6 (abhydrolase domain containing 6, acylglycerol lipase)
- AFP (alpha fetoprotein)
- ANP32E (acidic nuclear phosphoprotein 32 family member E)
- APOBEC3B (apolipoprotein B mRNA editing enzyme catalytic subunit 3B)
- ASF1B (anti-silencing function 1B histone chaperone)
- ASPM (assembly factor for spindle microtubules)
- ATAD2 (ATPase family AAA domain containing 2)
- BIRC5 (baculoviral IAP repeat containing 5)
- BMP2 (bone morphogenetic protein 2)
- BTG3 (BTG anti-proliferation factor 3)
- CCNA2 (cyclin A2)
- CCND1 (cyclin D1)
- CCNE2 (cyclin E2)
- CDC25A (cell division cycle 25A)
- CDC6 (cell division cycle 6)
- CDK1 (cyclin dependent kinase 1)
- CENPU (centromere protein U)
- CSRP1 (cysteine and glycine rich protein 1)
- CTNNAL1 (catenin alpha like 1)
- CXCR4 (C-X-C motif chemokine receptor 4)
- DHFR (dihydrofolate reductase)
- DKK1 (dickkopf Wnt signaling pathway inhibitor 1)
- DONSON (DNA replication fork stabilization factor DONSON)
- DTL (denticleless E3 ubiquitin protein ligase adapter)
- DUSP6 (dual specificity phosphatase 6)
- EIF5A (eukaryotic translation initiation factor 5A)
- EXO1 (exonuclease 1)
- EZH2 (enhancer of zeste 2 polycomb repressive complex 2 subunit)
- F3 (coagulation factor III, tissue factor)
- FABP7 (fatty acid binding protein 7)
- FANCI (FA complementation group I)
- FEN1 (flap structure-specific endonuclease 1)
- FOSL1 (FOS like 1, AP-1 transcription factor subunit)
- G0S2 (G0/G1 switch 2)
- GBP1 (guanylate binding protein 1)
- GINS1 (GINS complex subunit 1)
- GINS2 (GINS complex subunit 2)
- GOLT1B (golgi transport 1B)
- HBEGF (heparin binding EGF like growth factor)
- IER3 (immediate early response 3)
- IFI16 (interferon gamma inducible protein 16)
- IGFBP3 (insulin like growth factor binding protein 3)
- IL6 (interleukin 6)
- KIF14 (kinesin family member 14)
- KRT17 (keratin 17)
- LIG1 (DNA ligase 1)
- MAD2L1 (mitotic arrest deficient 2 like 1)
- MCM10 (minichromosome maintenance 10 replication initiation factor)
- MCM2 (minichromosome maintenance complex component 2)
- MCM3 (minichromosome maintenance complex component 3)
- MCM4 (minichromosome maintenance complex component 4)
- MCM5 (minichromosome maintenance complex component 5)
- MCM6 (minichromosome maintenance complex component 6)
- MCM7 (minichromosome maintenance complex component 7)
- MELK (maternal embryonic leucine zipper kinase)
- NELL2 (neural EGFL like 2)
- PCLAF (PCNA clamp associated factor)
- PCNA (proliferating cell nuclear antigen)
- PHLDA2 (pleckstrin homology like domain family A member 2)
- PODXL (podocalyxin like)
- POLD1 (DNA polymerase delta 1, catalytic subunit)
- POLE2 (DNA polymerase epsilon 2, accessory subunit)
- PPIF (peptidylprolyl isomerase F)
- PSPH (phosphoserine phosphatase)
- RCAN1 (regulator of calcineurin 1)
- RFC2 (replication factor C subunit 2)
- RFC3 (replication factor C subunit 3)
- RFC5 (replication factor C subunit 5)
- RRM1 (ribonucleotide reductase catalytic subunit M1)
- RRM2 (ribonucleotide reductase regulatory subunit M2)
- SFRP1 (secreted frizzled related protein 1)
- SIK1 (salt inducible kinase 1)
- SLCO4A1 (solute carrier organic anion transporter family member 4A1)
- SOX9 (SRY-box transcription factor 9)
- SRM (spermidine synthase)
- SUV39H1 (SUV39H1 histone lysine methyltransferase)
- TIMELESS (timeless circadian regulator)
- TMEM158 (transmembrane protein 158)
- TOP2A (DNA topoisomerase II alpha)
- TSPAN8 (tetraspanin 8)
- TUBA4A (tubulin alpha 4a)
- TYMS (thymidylate synthetase)
- UAP1 (UDP-N-acetylglucosamine pyrophosphorylase 1)
- UCHL5 (ubiquitin C-terminal hydrolase L5)
- VRK1 (VRK serine/threonine kinase 1)
- YKT6 (YKT6 vesicular SNARE protein)
- ZWINT (ZW10 interacting kinetochore protein)
